Organism: Homo sapiens
Source: Enrichr library Sciplex Drug Perturbation Signatures 2025
Set type: genes differentially expressed after treatment with a drug or compound
Resource: https://jaspar.elixir.no/

Up-regulated or higher (498):
KPNA6, CCDC88A, CTSA, OTUD7A, DHCR7, ABTB2, WWC2, APBB2, PPP1R10, AAGAB, ARID5B, SLC1A5, SEPTIN10, FAM13B, HSD17B12, SUZ12, TAF3, KIF3B, MYO1B, GOLGB1, RPLP0, GDE1, HLTF, SPIDR, SBNO1,
ZMYND8, VPS13C, RPL18, ATP1B1, WDPCP, KATNBL1, PICALM, EGR1, NCEH1, ARHGAP9, GNAI2, RPL3, CSNK2A2, MYL6, AP2S1, PCBP3, AMN1, TFPI2, BSG, DAGLB, CDPF1, CEACAM20, RPL28, ATP6V0D1, EZR,
H2BC5, PCLO, NR2F2, PABPC1, OAZ1, PIK3C2A, EIF5B, HERC4, PREPL, TXNRD1, CHORDC1, RAB10, SPTAN1, PDCD6IP, RBBP7, CCNYL1, ZSWIM6, RARS1, PPDPF, AFTPH, N4BP1, FDFT1, HIF1A, ROCK2, DAD1,
STIM1, SQSTM1, HMGCR, ATP6V0A1, CRIM1, ENAH, KAT6A, KTN1, ATP1B3, TCF7L2, TUBA1A, APLP2, PALLD, SERPINB1, RPSA, PPP1R12A, SAMD4B, SMYD3, RNF24, STAT3, LDHB, CAPNS1, ACSS2, RPL31, MICU1,
GTF2A1, LMTK3, LMTK2, SLC2A3, SKAP2, CAVIN1, PCYT2, ZNF217, SERBP1, HYCC2, EDF1, PTEN, GRB2, KDM4C, PLEKHM3, RND3, NPTN, JAK1, UBE2H, PPP3CA, PANK3, FMNL2, RPL6, RTTN, HMGCS1,
CD2AP, SET, HADHA, HERC1, USP9X, CALM1, RAB11A, TRIM28, MLLT3, PAPSS2, YWHAB, UBE4A, RIOK3, DOCK4, CD59, SKIC3, DENND4A, RNFT2, RALGAPA2, LMBR1, UBB, ELL2, ABL2, UBL4A, SREBF1,
CLU, TYW1B, DNAH3, EML6, NQO1, SCYL2, TPI1, COL26A1, PARP16, DNAJB1, TOR1AIP2, NSMCE2, METAP2, EXT1, P4HB, FTH1, RPL26, USP53, DHRS2, RTN4, AKR1B1, CLEC16A, MARCHF6, LRBA, BABAM2,
RPL15, CNKSR3, LIMA1, ACSL3, SLC6A6, TENM1, EEA1, MYO1E, CADM2, TAC4, NEDD4L, SYT1, CGREF1, ARHGEF12, EREG, USP25, RPLP1, FGD6, SNAPC1, SPATA17, PTGR1, SERPINB9, PRKCSH, PNPLA2, EIF5AL1,
RPS5, SERPINE1, CPM, AKR1C2, CALR, WWC1, CLIP2, SH3PXD2B, DCXR, CDC42SE2, SCGB1D1, WASHC4, FASN, USP32, PAWR, MLEC, TASP1, ISG20L2, KIDINS220, NCOA7, RNASE1, DHCR24, DDIT3, DNM3, ATP5F1E,
PLOD2, LOC112694756, AAK1, TMBIM6, IDI1, RHOA, LAMP2, PTPN1, HIVEP3, ORC4, VCL, PKM, MLF2, ZNF367, CTNNA1, ACTR2, EXOC6B, NBEAL1, TEX14, NR5A2, EGFL7, UBE2D3, ITPR2, RESF1, PCYOX1,
DCBLD2, RNF216, SSR2, JPT1, NBEA, VMP1, TANC2, SYAP1, GSTP1, PDE6D, SORT1, CD81, RPS3, PHLPP1, PRKCI, LPIN1, IL6ST, AKR1C1, RPS2, PEG10, MYCBP2, SETD3, WSB1, H2AC6, FNDC3B,
SKP1, MAGT1, RHOB, BAZ2A, RERE, RPLP2, COTL1, PPM1H, GMCL1, HADHB, SELENOI, AP1S3, TJP1, VPS72, PLEKHB2, HM13, PPP1CA, COX6A1, PPM1G, ZFP36L1, KMT2A, NAA50, ADIPOR2, CCN2, TOM1L2,
BZW2, MBNL1, MACROD2, TIMP2, BMERB1, TMTC2, RPS6, JARID2, RPL13A, NOVA2, CORO1B, UCHL1, LPCAT3, AREG, RPS16, PRAG1, RACK1, CCSER2, RB1CC1, RARB, MRPL13, SNX29, H3-3B, CUL4B, ANXA1,
GTF2A2, OPTN, AOPEP, CPSF1, RPS4X, AP2A1, SND1, HABP4, PDZD8, SFMBT2, SOAT1, TM7SF2, SFTPA2, DNAJC1, TNFRSF21, TMEM135, CCDC6, GPRC5A, FRMD5, H2AZ2, TBC1D16, CAMKMT, CEMIP2, VDAC2, RBBP5,
KIF3A, SGPP1, SLC9A1, ZFP90, R3HDM2, FRYL, EIF3H, SPAG9, GOLGA4, SLC35D4, ATP5F1B, ACTN4, MFSD8, ACTG1, AFF1, RTN3, AGFG1, MUSK, MMAB, TAOK3, ARF4, CYB5R3, ATP6V1H, ROBO1, MORF4L1,
TEAD1, UBA52, LIMCH1, STX6, TRAPPC9, KRT8, SEL1L, PTGES3, ACSBG1, PTGES2, RAB3B, POLR2L, TNFRSF10B, ACSL4, NCOA3, SCD, HEATR5A, HS2ST1, RAB7A, INSIG1, PPM1E, GCLC, AKAP13, GULP1, ELOVL5,
CHML, ABTB3, DCAF7, CPEB4, KRT19, PSMB7, PPARG, SLC38A2, HELZ, DSCAM, SSBP2, TUFM, RAB11FIP1, USP49, ARL6IP1, DLGAP4, ADAM10, PLIN3, S100A6, RPL3L, MYH10, PLPP1, SSRP1, ACACA, GRN,
PITPNA, CALU, CRK, CLTC, NPC1, BICDL1, ATP6V1D, NR6A1, NHERF1, DUSP5, ARHGAP5, DAAM1, FOXO1, WIPF2, SYTL2, HSD17B4, UBR3, AHR, GAPDH, PRDX1, MEAK7, UGDH, PHF14, PSMD2, OSBPL8,
ORMDL2, CST3, HSP90AA1, STAT1, GLS2, KDM5A, GSK3B, TMEM41B, ANAPC11, NIPAL3, AGTPBP1, EEF2, MINDY2, KMT2C, BIRC6, CAP1, AKAP9, RHBDD2, ZHX3, ACLY, ARHGAP12, PRKAR2A, ALDOC, PEAK1, ANKIB1,
PIP5K1A, SERTAD2, IQGAP1, RPS18, DBI, SLC2A13, NECTIN2, SLMAP, FBXL20, CCDC148, UACA, FBXL2, LDLR, MAP2K3, BTG1, VPS53, EGFR, RBM20, RNGTT, PLCG2, CSRP1, TGFBR3, ZC3H15

Down-regulated or lower (500):
AATF, ABCC1, ABCC2, ABCC3, ABCC4, ABHD2, ACIN1, ACOD1, ADAMTS10, ADCY8, ADGRA3, ADNP, AGAP1, AGO2, AGO3, AGR2, AHI1, AKR1B10, AKR1C3, AKT3, ALDH1A1, ALDH3A1, ALDH3A2, ALDH3B1, ANKRD17,
ANKRD44, ANP32A, ANXA2, ANXA4, AP2B1, ARFGEF2, ARHGAP1, ARHGAP11B, ARHGAP24, ARHGEF28, ARID1B, ARID2, ARID4B, ARSD, ASAP1, ASAP2, ASCC3, ASH1L, ASPH, ASPM, ASXL1, ATAD2, ATE1, ATP2A2, ATP9A,
ATRX, ATXN2, ATXN7L1, BAIAP2L1, BAZ2B, BCAS1, BCAS3, BICD1, BMPR1B, BMPR2, BPTF, BRCA1, BRIP1, C5, CA12, CACNA1D, CACNA2D1, CAMK1D, CAMK2D, CATSPERB, CCDC138, CCDC91, CCND1, CD151, CD44,
CDKAL1, CDR2, CEACAM6, CELSR1, CENPF, CENPP, CEP128, CKAP4, CLASP2, CLDN2, CLIP1, CMIP, CNTN1, CNTNAP3, CNTNAP3B, COA1, COL5A2, CP, CPLX2, CPNE8, CREBBP, CRTAP, CSE1L, CSGALNACT1, CTBP2,
CTSD, CUEDC1, CUL1, CUX1, CYRIB, DDX56, DENND1A, DENND5B, DGKD, DHRS3, DIAPH2, DIAPH3, DLG5, DNAJC22, DNAJC7, DNM1, DNMT3A, DOCK1, DOCK10, DOCK5, DSG2, DST, DYNC1H1, EBF1, ECE1,
EEF1D, EFNA5, EHBP1, EHMT1, EIF2AK2, ELMO1, ENO1, ENOSF1, EPB41L1, EPHX1, EPS8, ERC2, ERCC6L2, ERMP1, ETV6, EVA1C, EXOC4, EXOC6, FADS2, FAM13A, FAM193A, FAM222B, FANCC, FANCI, FARS2,
FBXL17, FBXO17, FCGBP, FER, FHIT, FILIP1, FN1, FNBP4, FOSL1, FOXK1, FOXN2, FRMD3, FYCO1, GABRB3, GALNT15, GCLM, GCNT2, GEN1, GFPT1, GLIS3, GNAQ, GOLM1, GOLPH3L, GOSR1, GPATCH8,
GPCPD1, GPX2, GRAMD1A, GRAMD1B, GSE1, GTF2I, HACD2, HDAC8, HDGF, HELLS, HGD, HIPK2, HNRNPU, HSF1, HSPG2, HUWE1, IGF2BP1, IGFBP4, IGSF1, IGSF11, IMMP2L, INPP4B, INVS, IPO7, IPO9,
IQCB1, ITFG2, ITGA3, ITGB1, ITGB5, JMJD1C, JUP, KANK1, KANSL1, KAT6B, KDELR1, KIAA0232, KIAA1549, KIF13A, KIF18B, KIF4A, KPNB1, KRT18, KRT7, KRT81, KYNU, LAMA5, LAMB1, LAMC1, LARP1,
LASP1, LCLAT1, LDLRAD4, LGALS12, LLGL2, LPGAT1, LPP, LRMDA, LRP10, LRP8, LRRK1, LSM14A, MAML3, MAP1B, MAP3K20, MAP4, MAP4K3, MAP4K4, MAP7, MARCHF7, MAST4, MCM4, MCM8, MCU, MDM2,
MED13, MED13L, MEGF9, METTL16, MFHAS1, MGLL, MGST1, MIA2, MKI67, MLPH, MLXIP, MPZL1, MRPS18B, MRPS27, MSI2, MTA3, MTHFD1L, MTUS1, MUC5AC, MUC5B, MYO10, MYO18A, MYO5C, MYOF, NAMPT,
NCKAP1, NCOA2, NCOA6, NCOR1, NCOR2, NEDD4, NEMF, NF1, NFAT5, NFATC2IP, NFIA, NHSL1, NOP58, NPAS2, NPLOC4, NPM1, NRCAM, NRP1, NSD1, NSD2, NT5C2, NTN4, NUCKS1, NUMB, NUP160,
OPA3, OSGIN2, PACS1, PAPPA, PARD3, PARD3B, PATJ, PBX3, PCDH9, PCDHB16, PCED1B, PCNX2, PCSK6, PDE10A, PDE3A, PDE4B, PDE4D, PDE7B, PDE8A, PDIA3, PDXDC1, PDXK, PER2, PHACTR4, PHC3,
PHF21A, PHGDH, PIGB, PIK3CB, PIR, PITPNC1, PKP4, PLA2G4A, PLCB1, PLCH1, PLD5, PLEC, PLEKHA6, PMEPA1, POLA1, PON2, PPP1R9A, PPP6R2, PRC1, PRELID2, PRKCA, PRKDC, PRPF8, PRR11, PRR12,
PRRC2B, PTPN12, PTPRG, PTPRJ, PTPRK, PTPRM, PUM2, RAB27B, RARRES1, RBFOX2, RBFOX3, RBL1, RBM39, RBM47, RBMX, RBPMS, RFX7, RHPN2, RICTOR, RIN2, RNASE12, RNASE3, RNF19A, RPH3AL, RPL27A,
RPN1, RPRD2, RPS11, RPS19, RSPO3, RSRC1, S100A4, SAE1, SCMH1, SDC1, SENP6, SEPTIN9, SESTD1, SETBP1, SF3B3, SFXN5, SH2D4A, SH3D19, SH3RF1, SHANK2, SHLD2, SHTN1, SIPA1L3, SLC12A2, SLC22A3,
SLC23A1, SLC25A13, SLC35F3, SLC38A1, SLC3A2, SLC7A11, SLC7A5, SLTM, SMAD3, SMG6, SMIM44, SOS1, SPATS2, SPECC1, SRSF4, SSH2, ST3GAL2, ST3GAL3, ST6GAL2, STAG2, STAT5B, STK39, STRN3, SUCLG2, SUMF1,
SVIL, SYNE2, TACC1, TAF15, TANGO6, TAOK1, TBC1D5, TBC1D8, TCERG1, TCF12, TCF25, TET3, TFCP2, TFPI, TGOLN2, THSD4, THSD7A, TLK1, TM4SF1, TM4SF20, TMCC1, TMED3, TMOD3, TMPRSS4, TNRC18,
TNS3, TOP2A, TP53, TP63, TPD52, TPM4, TRA2A, TRAF3, TRIP12, TSKU, TSPAN14, TTC17, TTC28, TTC6, TUBA1B, TUBB, TUBD1, UBA2, UBASH3B, UBE4B, UNC13B, UNK, UTP20, VCAN, VCP,
VIM, VOPP1, VPS54, VSIG10, WDFY3, WDR43, WWOX, WWP1, WWTR1, XIAP, XPO1, XPO4, YAP1, ZBTB20, ZFHX3, ZMYM4, ZNF146, ZNF207, ZNF254, ZNF280D, ZNF609, ZNF638, ZNF644, ZNRF3, ZRANB3

Set: A549 CUDC-101 10UM 24H
